Mitotane-900 mg/kg in Water-Rat-Bone marrow-1d
Rattus norvegicus, Enrichr library DrugMatrix

Set type: genes differentially expressed in rat or human cells and tissues after a compound
Resource: https://ntp.niehs.nih.gov/drugmatrix/

Up-regulated or higher (303):
Selenof, Copa, Tmed2, Cox7b, Lcp2, Atp5mc1, Sdhb, Dazap1, Arl8b, Tuba1b, Cavin2, Mapre1, Stmn1, Col6a3, Morc3, Ciao2a, Rasa3, Cxcl12, Cd36, Atad1, Cnppd1, Bnip3l, Gspt1, Bst1, Rpl32,
Calm2, Nudt4, Unc93b1, Acly, Psmg1, Coxfa4l3, Cert1, Cycs, Plac8, Hmgb1, Cmtm7, RGD1565157, Rpl10, Ttn, Eif3g, Lbr, Cd63, Rnf130, Tomm22, Atp5f1d, Cd53, Tubb4b, Dstn, Arl5c, Col10a1,
Rps10, Fbxw5, Dhrs11, Dnaja2, Atp5pb, Resf1, Phb2, Gars1, Usp7, Lig4, Nxt1, Pilrb2l2, Ctsz, Ceacam1, Anxa1, Tbca, Lsm14a, Ube2j2, Smim14, Zfand6, LOC685548, Glod5, Zfp638, Ugp2, Copb2,
Fen1, Eif2s1, Prr14, Fkbp5, Cnn2, Nkg7, Ppm1a, Arhgef18, Ttyh3, C17h6orf62-ps1, Selenop, Ifit1, Zfx, Cmpk1, Plbd1, Ostf1, Hnrnpk, Llph-ps1, Ca2, Cdkn3, Fam120a, Lyz2, Atp5mc3, Tfrc, Raly,
Hmgn1, Txn1, Hnrnpa1, Fcmr, Eif5, Adora3, Adgre5, Rps19, Hnrnpf, Bola3, Snx3, Atp5f1a, Hsbp1, Tbce, Ets1, Anapc11, Ccr2, Fmnl1, Cbfb, Nnt, Hipk1, Nop53, Npm1, RT1-DMb, Tcp11l2,
Lsp1, Kansl1l, Cd1d1, Hnrnpm, Hmga2, Pdia3, Abtb1, H2az2, Sephs1, Cdc42, Cd37, RBMXRT, Ewsr1, Zeb1, Snx2, Anapc2, Gdi2, Fgf9, Cr1l, Uhrf2, Mob1a, Myh9, Rps6, Cox7a2l, Chtopl1,
Snrpb, Sub1, Dnajc9, Tram1, Csrp1, Cdv3l1, Akt1, Mki67, Srsf11, Pecr, Ybx1, Snrpel1, Gpnmb, Psma2, Tlnrd1, Atp5f1c, Ccni, Hspe1, Cnpy3, Msrb1, Rab11b, Fcf1, Lamp1, Rbm8a, Snrnp200,
Kifc1, Psme2, Btf3, Cdc25b, Trim28, Son, H2ax, Popdc2, Ldhal1, Rab5if, Mkrn1, Fth1, Clec4a3, Adss2, Hmgb2, Ranbp9, Rpl10a, Pcbp1, Dek, Ggh, Gpcpd1, Arhgap11a, Tmem183a, Atosb, Psma6,
Mpp1, Rnf10, Acta2, Incenp, Bcap31, Tacc3, Uba3, Rpsa, Adprs, Tgfbr1, Eef2, Memo1, Ptprc, Slc7a9, Snx5, Wdr1, S100a4, Lcp1, Rpl12, Psmb4, Sike1, Dnmt1, Tagln2, Prim1, Rpl29,
Syvn1, Ppm1b, Trir, Rpl23, Hp, Polr2g, Tnc, Ctcf, Akap8l, Ybx3, Hp1bp3, Comt, Uba2, Anp32e, Sod1, Arpc1b, Pnrc2, Rb1, Dock8, Skap2, Hemgn, Rrp1, Septin2, Fam111a, Pacc1,
Ddx39a, Sparc, Trak2, Emb, Rnps1, Rps11, Kdelr2, Rpl35a, Psmb7, Fcnb, Cs, Ndufa5, Cd74, Ldha, Psma4, Ankmy2, Snw1, Rab29, Cul3, Rbm39, Atp6v1c1, RT1-Da, Il2rg, Stk38, Cks2,
Srsf5, Pum2, Cd48, Ncapd2, Spp1, Ppp1r21, Tmcc2, Tpm4, Rab27a, Baz1a, Ccdc47, Spcs3, Xpo7, Arpc1a, Sdf2l1, Sephs2, Ptpn18, Lyl1, Il16, LOC120101643, Sypl1, Rraga, Slc4a1, Canx, Ran,
Uqcrc2, Rere, Eef1b2

Down-regulated or lower (297):
C1qbp, Bckdk, Srd5a3, Ap2m1, Clu, Mrpl43, Dus1l, Dynll1, Anapc5, Erp29, Arhgap8, Arl4a, Furin, Map2k5, Vps25, Hadhb, Ctbp1, Hspa5, Lgals1, Psmd2, Bri3, Odc1, Dennd5a, Pabir1, Hbs1l,
Cfl1, Fcgrt, Daam1, Usf2, Gnb1, Atp6v0b, Ddx27, Thpol1, Ndufs7, Fip1l1, Cxhxorf38, Sart3, Ghdc, Ccnd2, Prph, Ip6k1, Tcp1, Ppp1r18, Mrps5, Rhoa, Ndufaf8, Abhd14b, Stmp1, Macroh2a1, Rps15,
Fbxo7, Psma1, Zfp36l2, Srm, Ufsp2, Gldc, Igfbp5, Ucp2, Lcn2, Ccna2, Psmd11, RGD1563521, Haus4, Racgap1, Farsb, Nedd8, Alas2, Slc25a21, Rpl21, Acsl4, Ppm1f, Cyb5a, Anpep, Rack1, Lypla2,
Fech, Baat, Npc2, Mgat3, Mcpt1, Ptpa, Puf60, Taldo1, Sbk1, Arrb2, Hpn, Cenpt, Gstp1, Adra2b, Alad, Tnfsf12, Cnot8, Apoa1, Syk, Rpl6, Itm2c, Myo9b, Slc7a7, Cyb561a3, Gadd45a,
Dut, Gmfg, Ndufb11, Msl2, Polr2c, Phospho1, Atp1a3, Dpp7, H1f0, Ppp1r9b, C1qc, Gpx3, Pcmtd2, Mdc1, Ncaph2, Ypel4, Dusp14, Mtarc2, Timm13, Pcsk7, Hk1, Col2a1, Clk4, Pitpnb, Dhrs1,
Ptprj, Prdx2, Prg2, Fermt3, Rhoc, Cndp1, Khk, Utp3, Orm1, RGD1564906, Kel, Cops6, Aplf, Chst10, Tnf, Sdcbp, Vom2r40, Pkd2, Prps1, Gss, Sms, Atp1b1, Ralbp1, Tpt1, Prf1,
Rsad2, Polr2i, Tle5, Tmed9, Tln1, Ubqln4, Cdkn2c, Ibsp, Ccl6, Cib1, Baz1b, Tsc22d4, Flna, Vim, Isca2, Mrfap1, Fam174a, Ccng1, Pnp, Prr13, Nup210, Pklr, Shmt2, Bsg, Tmem176a,
Copz1, Gatad2b, Apeh, Mrps16, Arl6ip5, Fbl, Mogs, Btg2, Gapvd1, Minpp1, Pom121, Acyp1, Pdlim1, Kcnn4, RGD1561181, Tacr1, Gata1, Arhgdib, Imp4, Serpina3m, Stk10, Rps3a, Asic3, Adora1, Capn9,
F5, Slc6a18, Ndufb8, Hip1r, Mmp14, Smco4, Rapsn, Casp2, Gpsm3, Cox5a, Cbx5, Sert1, Gda, Tpsb2, Tmem50a, St3gal5, Hmox1, Ttc9c, Pts, Gripap1, Vdac2, S100b, Dnase1l3, Ccr5, Rgr,
Unc119, Bach1, Vipr1, Scn4a, Axin1, Fn3k, Shisa5, Pcyt1a, Klc1, Tubb5, Arf5, Supt16h, Bpgm, Urod, Prpsap2, Tmed10, Hspa8, Slpi, Coa5, Tor1aip1, Folr1, Mag, Atp6v1a, Psmc1, Rpl39,
Tmem14c, Hal, Prkag1, Lgals3bp, Pola2, Stat3, Inpp5f, C1qb, Abcb6, Setd1a, Tk1, Atp5mc2, Tardbp, Slc7a1, Nlgn2, Mgst1, Pth2r, Pgap6, Kmt2b, Pip5k1c, Mpst, LOC366772, Gsta2, Diaph1, Pcna,
Nptxr, Mrpl28, Adra1b, Dlgap5, Ahcy, Rps20, Grn, Cyp1b1, Nrbp1, Ywhag, Rcor1, Srgn, Smad5, Med25, C1qa, Rai14, Psme1, Emc6, Psmb3, Galnt2, Rnf114, Tmem86a
